Gene list: MOK
Species: Homo sapiens
Database: Enrichr library LINCS L1000 CRISPR KO Consensus Sigs
Set type: genes differentially expressed after knockdown, knockout, mutation or overexpression of the named gene
Resource: https://maayanlab.cloud/sigcom-lincs/#/Download

Up-regulated or higher (245):
NAV2 GFPT2 DES LTBP4 PCSK2 NEBL HOXA5 EDNRB LIMCH1 SIK1 MCCC2 ZBED2 COCH KRT81 SRGN AMIGO2 SVIL FABP5 TNC CAV1 TMEM255A SPARCL1 AFF1 PDLIM1 IGSF1
CRISPLD2 CYP3A5 TFPI2 SCARA3 KANK1 FSTL1 NELL2 ZBTB16 NUP205 CCN2 C1QB CCNA2 EFHD1 LAMP3 DUOX1 FCGBP INSM1 UCHL1 SLC25A4 DEGS1 DMTF1 EPHB2 MALL MBOAT7 ARHGAP6
IDO1 PHIP ALCAM ATP1A1 PLK1 NBL1 ITGA6 ITM2A ABCA8 DENND2D KRT20 CDC20 TPD52 SI CXCL9 SYT17 SYNM RELN CPS1 GOLGA8H PXN VANGL1 FABP4 ID4 GPRASP1
THBD TNNT1 NTRK2 ZG16 CLCA1 SEMA3C ADCY2 TOMM20 COL4A5 ITPR3 PADI2 CLDN3 DENND1A IPO7 MATN2 KCTD12 RRAGD EXT1 HS3ST3A1 CD40 UAP1 WDR26 GOLGA8A OSBPL3 LPAR1
DST TARBP1 ENAH PRPF4 PBX3 HACD3 VEGFC NR4A1 ABCC4 CHL1 MBOAT2 MAP1B UCP2 MPZL2 PTPN13 PARD3 PTTG1 GALNT2 IFRD2 IL15 CD38 ARFIP2 BMP2 NPEPPS DDX42
TCTA FGL2 GRB7 IL11 FZD1 WFS1 SPTBN1 ASPM ANXA3 FHL1 ETS2 TXN AMPD3 ABL1 FOSB PMP22 SCUBE2 NECTIN3 IGF2BP3 AGTR1 PTCH1 FKBP5 ZDHHC11 PDK4 TCF21
GAPDH HMGA1 ZNF185 PAPSS2 COL14A1 SKAP2 ZNF721 MBD2 AKR1B1 KRT7 NVL ACKR3 DAPK1 MARCKS CLIC3 PTTG1IP EFEMP1 CFD GBP1 TOX3 RAB21 ALOX5 SATB2 TNFRSF17 CAPG
CXCL11 CLCA4 LIPG PLCB3 ARHGEF10 APOBEC3G TP53BP2 SCG2 CFH UBA6 DCBLD2 TJP2 EBI3 EZR UST ADAMTS1 CRELD2 SMAD4 SLC2A5 DIRAS3 SYNJ2 CWH43 CD163 CPVL ADH1B
CBS CRTAP CROT ME2 TG CHRDL1 PCSK1 COL4A6 FAIM SLC14A1 KLF2 RGS1 TGFBR3 GADD45A LRIF1 PDZRN4 CAPN3 SCPEP1 TSPAN8 CLIC2 SRPX FABP1 PNMT WEE1 CRISP3
AXL CSGALNACT1 PLA2G2A CAST ITGB3 NT5E NPAS2 SLC26A3 SCEL CENPE PMP2 IGFBP6 GPRC5A NEFH GRAMD2B ITM2C FOXF2 BASP1 GALNT7 KRT13

Down-regulated or lower (245):
RBMS1, MRPS35, IL17RB, PLK2, TM4SF1, FGB, ASPN, SNX10, INPP5A, ABLIM3, ASPH, FKBP11, SELENOP, TMEM123, QKI, DACH1, AKR1C3, SLC2A6, ATXN1, LRP10, NOX4, ADAMTS3, TP53, PLCB1, NPRL2,
DDAH1, NRN1, UGT2B28, GPX2, RIPOR2, PMM2, IFI27, SLC6A14, POLR1D, MSRA, DHDDS, SERPINB2, SERPINA1, FNBP1L, FASTKD5, WT1, SGCB, ANGPTL2, NAXD, SH3BP4, TMEM45A, CST1, COL9A3, SCARB1, FGG,
VTCN1, LPAR2, VCAN, LRRC8B, RDH11, SLC27A3, EPCAM, CXCR4, TFF1, SPRR1B, KRT19, TNFRSF10B, MAGED2, EGFL6, RAB15, CDC25A, LMO4, ASS1, PJA1, ZMYM2, TWIST1, DLST, CDKN1A, PTGER3, XPNPEP1,
RGCC, PARP2, INPP5F, FKBP10, ERGIC2, ALDH6A1, ASNS, VDR, SPINK1, WBP1L, TFF2, PHLDA1, RAB8A, LYZ, GSTM3, FTO, THY1, IMPA2, RNF130, GOLT1B, GGH, MBNL2, SHMT2, ABHD17A, AREG,
RBP4, ANO1, SQOR, NOTCH3, GDPD5, CD200, UBR7, SPR, FEZ1, DCP2, FABP7, ENPEP, MUC5AC, GZMB, KCNK1, NREP, GANAB, TRIB3, TSC22D1, NETO2, MMP1, SLC6A8, MYO1F, CHST15, CLDN10,
ESR1, PRDX2, KRT5, DERA, KRT23, OSBPL1A, REG1A, IL32, PTN, MMP7, PDLIM2, ISG15, P3H4, PELO, APLP2, RAMP1, PDZD2, PARL, BPIFA1, DYNLT3, PDZK1, ALG5, GDF15, PIP4K2C, IGFBP2,
RAB20, IFI6, CP, S100A2, RNASET2, EIF5A, RAB6A, PDHX, AZGP1, SLC2A1, DNAJC12, MGP, PDZK1IP1, BAMBI, EFNA1, PRKACB, PVALB, IER2, SMCO4, HOPX, GTF3A, PLAAT3, PROM1, SMAD1, ALB,
SPP1, CPA3, SOX11, SLC47A1, CEACAM6, EMX2, NUDT11, EDN1, COL10A1, ORM1, ENC1, HSPA1A, BHMT2, MTF2, TBC1D9B, KIF20A, NCAM1, ATP8B4, LEF1, SIAH2, LGALS3, BAD, RNF13, CEMIP, RAB13,
KCNE4, DEFB1, HOMER3, RAB11FIP2, GPX7, FRY, UFM1, TCN1, GAD1, NPTX2, YIF1A, CPD, EGLN3, RBP1, MME, CYB5A, SEC24C, IDH2, ARRB2, PELI1, AK4, PDGFC, BAG3, MPO, CTSA,
CES1, VPS72, INHBA, EXPH5, CST3, GNAS, TCF4, SNRPB, SNRK, ITGAV, CPB1, DAD1, DNM1L, CHI3L1, KRT14, TSPAN5, GALNT11, EPHX1, CCL20, GABARAPL1
